Organism: Homo sapiens
Source: Harmonizome dataset Tahoe Therapeutics Tahoe 100M Perturbation Atlas
Set type: drug perturbation
Association: gene-drug perturbation associations by differential expression of gene following drug perturbation
Measurement: gene expression by RNA-seq

Increased expression (100):
- WDR43 (WD repeat domain 43)
- PTK2 (protein tyrosine kinase 2)
- ERO1A (endoplasmic reticulum oxidoreductase 1 alpha)
- CRIM1 (cysteine rich transmembrane BMP regulator 1)
- DENND4A (DENN domain containing 4A)
- ERBIN (erbb2 interacting protein)
- NEDD4L (NEDD4 like E3 ubiquitin protein ligase)
- ERRFI1 (ERBB receptor feedback inhibitor 1)
- SCD (stearoyl-CoA desaturase)
- ACSL3 (acyl-CoA synthetase long chain family member 3)
- USP3 (ubiquitin specific peptidase 3)
- RNF145 (ring finger protein 145)
- KMT2E (lysine methyltransferase 2E (inactive))
- TRA2A (transformer 2 alpha homolog)
- TFG (trafficking from ER to golgi regulator)
- SRGAP1 (SLIT-ROBO Rho GTPase activating protein 1)
- FAM168A (family with sequence similarity 168 member A)
- ARIH1 (ariadne RBR E3 ubiquitin protein ligase 1)
- MTHFD2 (methylenetetrahydrofolate dehydrogenase (NADP+ dependent) 2, methenyltetrahydrofolate cyclohydrolase)
- ELOVL5 (ELOVL fatty acid elongase 5)
- SBF2 (SET binding factor 2)
- COPA (coat protein complex I subunit alpha)
- MKLN1 (muskelin 1)
- PPP3CA (protein phosphatase 3 catalytic subunit alpha)
- HNRNPC (heterogeneous nuclear ribonucleoprotein C)
- RBM39 (RNA binding motif protein 39)
- JAK1 (Janus kinase 1)
- WAC (WW domain containing adaptor with coiled-coil)
- MAP4K5 (mitogen-activated protein kinase kinase kinase kinase 5)
- FNBP1L (formin binding protein 1 like)
- OSBPL9 (oxysterol binding protein like 9)
- RICTOR (RPTOR independent companion of MTOR complex 2)
- PPP2R2A (protein phosphatase 2 regulatory subunit Balpha)
- BTBD7 (BTB domain containing 7)
- MACF1 (microtubule actin crosslinking factor 1)
- SDC4 (syndecan 4)
- ACACA (acetyl-CoA carboxylase alpha)
- BHLHE40 (basic helix-loop-helix family member e40)
- VMP1 (vacuole membrane protein 1)
- SPOPL (speckle type BTB/POZ protein like)
- WBP11 (WW domain binding protein 11)
- ANXA1 (annexin A1)
- PTGES2 (prostaglandin E synthase 2)
- CLINT1 (clathrin interactor 1)
- DSCAM (DS cell adhesion molecule)
- TMEM39A (transmembrane protein 39A)
- CYRIB (CYFIP related Rac1 interactor B)
- PARD3 (par-3 family cell polarity regulator)
- SUCO (SUN domain containing ossification factor)
- NAMPT (nicotinamide phosphoribosyltransferase)
- ZNF292 (zinc finger protein 292)
- CRY1 (cryptochrome circadian regulator 1)
- SIK3 (SIK family kinase 3)
- ABI1 (abl interactor 1)
- BIRC2 (baculoviral IAP repeat containing 2)
- DHX15 (DEAH-box helicase 15)
- BTAF1 (B-TFIID TATA-box binding protein associated factor 1)
- FXR1 (FMR1 autosomal homolog 1)
- RAB1A (RAB1A, member RAS oncogene family)
- GNAI3 (G protein subunit alpha i3)
- HERC4 (HECT and RLD domain containing E3 ubiquitin protein ligase 4)
- SCAF4 (SR-related CTD associated factor 4)
- CDC73 (cell division cycle 73)
- SRRM1 (serine and arginine repetitive matrix 1)
- HBS1L (HBS1 like translational GTPase)
- PUM2 (pumilio RNA binding family member 2)
- PUM1 (pumilio RNA binding family member 1)
- PCMTD1 (protein-L-isoaspartate (D-aspartate) O-methyltransferase domain containing 1)
- PPP1R15A (protein phosphatase 1 regulatory subunit 15A)
- BCLAF1 (BCL2 associated transcription factor 1)
- SAMD8 (sterile alpha motif domain containing 8)
- MTMR3 (myotubularin related protein 3)
- GOLGA4 (golgin A4)
- MAP3K5 (mitogen-activated protein kinase kinase kinase 5)
- PPHLN1 (periphilin 1)
- ASCC3 (activating signal cointegrator 1 complex subunit 3)
- NFAT5 (nuclear factor of activated T cells 5)
- YTHDC1 (YTH N6-methyladenosine RNA binding protein C1)
- SETD5 (SET domain containing 5)
- DCAF5 (DDB1 and CUL4 associated factor 5)
- MSMO1 (methylsterol monooxygenase 1)
- NAA15 (N-alpha-acetyltransferase 15, NatA auxiliary subunit)
- FOS (Fos proto-oncogene, AP-1 transcription factor subunit)
- GOLT1B (golgi transport 1B)
- EIF3H (eukaryotic translation initiation factor 3 subunit H)
- RPS7 (ribosomal protein S7)
- NUP58 (nucleoporin 58)
- DMXL1 (Dmx like 1)
- KHDC4 (KH domain containing 4, pre-mRNA splicing factor)
- NR3C1 (nuclear receptor subfamily 3 group C member 1)
- UGCG (UDP-glucose ceramide glucosyltransferase)
- CNOT1 (CCR4-NOT transcription complex subunit 1)
- ATP6V1H (ATPase H+ transporting V1 subunit H)
- ITCH (itchy E3 ubiquitin protein ligase)
- MLLT10 (MLLT10 histone lysine methyltransferase DOT1L cofactor)
- RIOK3 (RIO kinase 3)
- OXSR1 (oxidative stress responsive kinase 1)
- MRTFA (myocardin related transcription factor A)
- CCL5 (C-C motif chemokine ligand 5)
- RPRD1B (regulation of nuclear pre-mRNA domain containing 1B)

Decreased expression (100):
GAPDH, MT2A, TMSB10, VIM, GRAMD1B, FTL, PM20D1, HSP90AA1, PDE4D, RPL23, TM4SF1, RPS27A, POTEF, HSP90AB1, UBC, PTMA, ASPH, ACTG1, ENO1, TOP2A, PABPC1, PKM, RPL19, DYNC1H1, EEF2,
IER3, S100A6, RPLP1, AHNAK, PITPNC1, RPS8, LANCL1, WWOX, FGB, HNRNPA2B1, FTH1, EIF4A1, THSD4, NQO1, PFN1, RPL8, RPS19, MCL1, SLC38A2, RPL31, RPS29, CALM1, S100A10, RPS3, ITGB1,
ACTN1, MAP3K20, COXFA4L3, LOC112694756, ARL6IP1, RPL26, PCBP2, RPS16, RPL30, RPLP0, NR4A2, RACK1, PRKDC, TFPI2, STC1, RPL9, RPS21, RPS23, SPTBN1, TXNRD1, TNPO1, MKI67, RPS12, TAGLN2, TPT1,
GNAS, NNMT, RPS20, RPS6, RPL37A, RPS25, RPS5, MYL6, CFLAR, ATP5F1E, LDHA, LDHB, BASP1, RPL35A, RPS15, SFPQ, PDIA6, RPL36, CMIP, TPI1, RPL12, VDAC1, FGG, OSMR, HNRNPH1

Set: Bexarotene_NCI-H2030
Bexarotene perturbation in NCI-H2030 cell line (Tahoe Therapeutics)
